Organism: Homo sapiens
Source: Harmonizome dataset LINCS L1000 CMAP CRISPR Knockout Consensus Signatures
Set type: gene perturbation
Association: gene-gene associations by differential expression of gene A following perturbation of gene B
Measurement: gene expression by L1000 assay

Increased expression (250):
BMP4, ARID4A, CHAC1, MFAP2, PHLDA1, EIF5A, NUDT9, CEMIP, GPC3, HS2ST1, METRN, IFI6, TNNC1, SNX7, COL9A3, ADO, BGN, FABP7, ID1, LRRN3, POSTN, MB, DKK1, ACTG2, PLIN2,
CLEC2B, IFRD2, RBM34, EPS8L3, FEZ1, ARPP19, TNNI1, CRABP2, ACOX2, LGALS3BP, AURKB, PLK1, CARHSP1, ABLIM1, AGT, EEIG1, SORBS3, SLN, PDE4B, EIF4EBP1, IFITM1, LCP1, MYL1, IER5, ETFB,
GPR35, MYL11, BIN1, RSL1D1, DCHS1, ATP1A2, TFF2, MYBL2, MYBPC1, GALNT6, HPGD, ACTA1, BAX, DPEP1, TNNT1, AK4, CKM, DHRS3, GYPC, NNAT, TMEM204, ID3, TNNC2, SLC7A7, KLF6,
HOMER3, RFC2, MYBPC2, MAL, PRKCQ, ACTC1, POLR2D, ATP8B1, RRS1, ELN, LYPD1, MMP3, PLEKHJ1, SLC67A1, SPRED2, MRPL19, GRK5, AZGP1, FRZB, POLR2I, SST, CYP27A1, SIRT3, CRIP1, YIPF5,
SHB, CRABP1, MYL9, CACNA2D2, ISG15, DES, EEF1A2, RAB11FIP1, CRYAB, NES, ACAA2, ARTN, SRPX2, FBXO2, ADD3, COL3A1, PLIN3, TTN, HIP1, RHOBTB3, NCAM1, CALB1, SOWAHC, SPINK1, SCG5,
GCNT3, JUN, BST2, RAB25, MYL2, IFITM2, DLK1, VIL1, BTNL8, ADGRG2, ERAP2, EIF3F, DFFA, NEBL, DCAF7, APLP1, FILIP1L, FSCN1, MMP1, COL2A1, PTGIS, ACTA2, TCF21, THBS2, INAVA,
EIF3H, FXYD6, FXYD5, NLRP2, ACSL5, CRK, TNNI2, ALDH1A3, SEMA3B, EGR2, MEIS2, LTBP1, MOXD1, PLN, U2AF1, GASK1B, ZNF665, CNN2, DKK3, JPT1, RCBTB2, GTPBP8, PLCXD1, FBLN5, EPCAM,
NDFIP1, SLC67A1-AS, PLEKHM1, CSRP3, ACKR3, EPHB2, MGP, HAS2, CORO1A, ANXA6, COL9A2, USH1C, SLC39A4, SMPX, AKIRIN1, TCEA1, FMOD, ZNF423, IL10RB, PCSK1N, MRC2, AOC1, LAGE3, PRB1, MYRF,
OAS1, PLPBP, CD36, ADM, ASH2L, ALDOA, NCOA3, LGALS4, RAB15, CLTB, ADAMTS2, ILK, GSTP1, IQCE, COG7, ENC1, ZNF264, IL32, ERBB4, MISP, LYPLA1, OLFML3, COL1A2, PITPNC1, DUOX2,
GPX2, PDLIM3, ACTN2, EIF4G2, FLNC, SV2A, HPD, PLLP, HSPA8, CYTIP, SULF1, SS18, FABP4, TGFB1, CXCL14, IFITM3, ZNF652, LSM5, MUC5AC, HDAC9, RAB5IF, C1orf54, HSPB7, DDB2, CASP2

Decreased expression (248):
SCGB1D2, SCGB2A2, FIS1, BASP1, CXCL9, TXLNA, CCL19, NEAT1, S100A9, S100A8, CXCL13, SSBP2, KRT7, ANPEP, COPS7A, MMP9, TBC1D9, CEBPA, SERPINA1, CXCL10, GNG11, CSTA, MS4A3, SERPINF1, KRT15,
XPO7, CLU, TJP2, ARG1, TFPI, MNDA, GRIA2, GALNT7, PLCB4, RAD23B, UGCG, TCN1, CRISP3, ADAMTS1, TIMM17B, TOX3, ACSL1, CLGN, KRT17, STK26, CXCL11, BLNK, S100P, SIK1, GCLC,
SCGB2A1, ALG13, DUSP5, CLIC2, CPM, PCNA, DCLK1, CP, OTUD3, SLC19A2, PERP, ADIRF, SERPINB7, AKAP9, TMX4, MAGEA1, TACSTD2, PGAP3, BAZ1A, CCDC88A, FGF13, S100A2, FUCA1, COBLL1, SSX1,
CENPU, WASL, GSAP, LYST, HSPA4L, PPL, IDO1, TNC, CYP4F3, NOTCH2, CROCCP2, MAOA, HSPB1, UBA1, DEPP1, RSRC1, OGT, OPN3, VCAM1, UPF3B, CDKN2A, TPSAB1, SFRP1, PSMD3, UAP1,
VAMP1, ZBTB18, FAM13A, KRT5, ABCC4, RBM47, APMAP, GNA11, UGT2B4, CD320, FCGR2A, ATP5MF, XK, CEACAM8, TMEM131L, RSRP1, APLP2, NUPR1, UBL3, CMAHP, SMPDL3A, DPM3, CCNG2, PNISR, CCN3,
ITIH3, HHEX, IRS2, COL15A1, MAGEB2, DKFZP586I1420, S100A12, LTF, RGS2, SLC15A2, PILRB, BNIP3, GATA2, PRKCZ, FGFR3, SLC25A13, PCK1, TRAPPC3, KRT14, SLC6A15, GBA1LP, RAPGEF2, SIDT2, KRT6A, ACKR1,
NPL, RIN2, KCTD5, PDGFC, TIMM22, TRIM29, GABRE, PHF8, H1-2, GCK, MET, C1S, REXO2, MIR22HG, F5, TCAF1, ISCA1, RAI14, SERPING1, SLC30A1, ATP6AP2, SYNGR3, PLXNC1, FCER1G, ALDH8A1,
SFN, ANKRD36, CYP1B1, CRY1, MS4A6A, MTMR1, PELI2, AFF1, LRIG1, VEGFC, CST3, F13B, ARHGAP29, DDAH1, NOTCH2NLA, H2AC8, SHOX2, IL6, NNMT, AKAP7, ENTPD4, SLC25A37, CALD1, SRGN, CSAD,
PICALM, TBC1D4, KAZN, TGFBI, SLBP, ATP6V1B2, NFIB, RERE, CLK4, STOM, TGM2, SPART, CPS1, LINC00115, ARGLU1, MTCL1, CDKN2AIP, RAB38, MAP7, PPP4R3A, TOM1L1, SSX2IP, TRRAP, ELF2, NR4A1,
DST, LONP2, SHTN1, TCIM, NAV3, MAP9, SMARCA2, BTBD3, GUCY1B1, TPP2, CHIC2, FXYD3, PYGL, TYROBP, ARMCX5, CENPC, PIK3CA, SYNE1, ALOX5, AP5M1, CD55, SLCO4C1, MUC5B

Set: ART3
ADP-ribosyltransferase 3. This gene encodes an arginine-specific ADP-ribosyltransferase. The encoded protein catalyzes a reversible reaction which modifies proteins by the addition or removal of ADP-ribose to an arginine residue to regulate the function of the modified protein. An ADP-ribosyltransferase pseudogene is located on chromosome 11. Multiple transcript variants encoding different isoforms have been found for this gene. [provided by RefSeq, Dec 2011] (NCBI Entrez Gene Database, 419)
Link: https://ncbi.nlm.nih.gov/gene/419
